# Striatum RNA M12 Module (Tan) PMID26900923

Organism: Homo sapiens
Source: Enrichr library HDSigDB Human 2021
Set type: gene signatures collected for Huntington's disease research
Resource: https://www.hdinhd.org/

Genes (207):
ABCG2, ABHD15, ADA, ADAM15, ADAP2, ADGRE2, ADGRE5, ADIPOR2, AFAP1L1, AK3, ANGPTL4, ANKS1A, ARHGAP17, ARID5B, ARRDC2, ARRDC3, BAG3, BCAR1, BCL2L1, CABLES1, CASTOR1, CAVIN2, CDC37L1, CDH19, CDR2,
CEBPD, CLDN1, CMKLR1, CMTM3, CPM, CRACR2B, CROT, CSNK1E, CYTH1, CYTH3, DAAM2, DCLRE1B, DDIT4, DENND2B, DENND3, DEPP1, DNM2, EEF1D, EMILIN2, ENDOD1, EPN2, ERLIN2, ERRFI1, F3, FAM107A,
FAM20A, FAS, FDFT1, FKBP5, FMO2, FOXO4, FZD2, FZD7, GABRR2, GARRE1, GATA2, GJB6, GPT2, HERPUD1, HIF3A, HTRA1, IL12RB1, IL1R1, IL2RA, IMP4, IRF2, ITGAD, ITPK1, KCNK6, KCNN2,
KCTD13, KIRREL2, KLF13, KLF15, LBR, LFNG, LIMS2, LONRF3, LPIN3, LRRC8A, LYVE1, LZTS2, MAFB, MAFK, MAP3K6, MAVS, MERTK, MFSD2A, MITF, MLPH, MPI, MTHFD1L, MTMR2, NCF1, NCF1B,
NCF1C, NET1, NFE2L2, NFKBIA, NOTCH4, OPLAH, P2RY6, PAQR5, PDE4C, PDK4, PGLYRP1, PHACTR4, PHYHD1, PIGC, PIM3, PLA1A, PLAT, PLEKHA1, PLEKHF1, PLEKHG2, PLIN3, PLIN4, PNPLA2, POLR3E, PPP1R3G,
PPP2R5B, PRR5, PSTPIP2, PTGDS, PTPN11, RAB4A, RALGDS, RAMP2, RAPGEF3, RERE, RGCC, RGL3, RHBDF2, RHOU, RHPN2, RHPN2P1, RIN2, RNF125, RRP8, RXRA, SALL3, SCRT2, SDC4, SELENOP, SEMA3G,
SEZ6L2, SF3B4, SGK1, SGMS1, SH3BP2, SH3BP5L, SLC25A19, SLC2A1, SLC6A1, SLC6A8, SLC7A5, SLFN12, SLFN12L, SMARCD2, SMIM3, SMOX, SNX1, SPSB1, SS18, STARD13, STON1, STON1-GTF2A1L, STX5, SULT1A1, SULT1A2,
SULT1A3, SULT1A4, TCIM, TEAD4, TEKT4, TFCP2L1, TINAGL1, TJAP1, TLE3, TLR7, TMC7, TMEM184B, TMEM204, TMT1A, TNFAIP6, TNS3, TP53INP1, TPPP3, TPRN, TPTEP2-CSNK1E, TSC22D3, TTC1, TXNIP, UCP2, USP54,
WFDC1, XDH, ZBTB16, ZBTB47, ZCCHC24, ZNF189, ZNF276

Study: PMID:26900923
